Set: PNU-0230031-3735
Species: Homo sapiens
Database: Harmonizome dataset CMAP Signatures of Differentially Expressed Genes for Small Molecules
Set type: small molecule perturbation
Association: gene-small molecule associations by differential expression of gene following small molecule perturbation
Measurement: gene expression by microarray

Increased expression (98):
A4GALT, AAGAB, ABCG1, ACE2, ACKR5, ADGRL3, AMELX, ARK2N, ATG10, ATP10A, BAIAP2, BBS9, BLTP1, BMP7, CALD1, CD2, CD33, CDC25C, CEL, CFAP410, CFAP45, CHAT, CKMT2, CLCN4, COBLL1,
CSF2, DNAAF1, DNAH17, DNAJB12, ESR1, EXOG, EXOSC1, EXPH5, FCGR2C, FCN1, FNDC3A, GGA1, GPC3, GPD2, GPNMB, HECW1, HLA-DPA1, HNRNPDL, HSPB6, HTR1D, IGLJ3, IQCK, ISG20L2, KIF25, KLHL22,
KLRF1, KPLCE, LAMA2, LIMK2, LZTS1, MAPK8, MNMIP1, MRC2, MYH14, N4BP2L1, NECTIN1, NTF3, OCLM, PAK1, PDE4DIP, PLCB1, PLXND1, PNMA8A, PRDX2, PRKCE, PRSS12, RABEP1, RGS4, RUNDC3A, SCD,
SCN3B, SLC66A1, SRCAP, SRRT, SSX1, SUPT20H, TAS2R10, TBC1D1, TM4SF20, TRAPPC9, TRIM29, TRPM3, TUBA3C, TULP2, UBXN1, UCHL1, UST, VAMP5, ZBTB6, ZFP64, ZNF219, ZNF287, ZNF345

Decreased expression (98):
- FCER1G (Fc epsilon receptor Ig)
- BBS7 (Bardet-Biedl syndrome 7)
- APOL6 (apolipoprotein L6)
- SLN (sarcolipin)
- SCARA3 (scavenger receptor class A member 3)
- H4C5 (H4 clustered histone 5)
- HIRA (histone cell cycle regulator)
- H2BC14 (H2B clustered histone 14)
- DPF3 (double PHD fingers 3)
- C1orf105 (chromosome 1 open reading frame 105)
- WDR33 (WD repeat domain 33)
- CNPY4 (canopy FGF signaling regulator 4)
- ERF (ETS2 repressor factor)
- MCOLN3 (mucolipin TRP cation channel 3)
- LIPG (lipase G, endothelial type)
- MDFI (MyoD family inhibitor)
- EPHA4 (EPH receptor A4)
- CCDC71 (coiled-coil domain containing 71)
- LRP3 (LDL receptor related protein 3)
- CPZ (carboxypeptidase Z)
- DYM (dymeclin)
- AK5 (adenylate kinase 5)
- GNG7 (G protein subunit gamma 7)
- C5 (complement C5)
- LSM14B (LSM family member 14B)
- RUSC2 (RUN and SH3 domain containing 2)
- ZNF862 (zinc finger protein 862)
- MARK1 (microtubule affinity regulating kinase 1)
- DMTN (dematin actin binding protein)
- HPN (hepsin)
- AURKC (aurora kinase C)
- GUCY1B2 (guanylate cyclase 1 soluble subunit beta 2 (pseudogene))
- TESPA1 (thymocyte expressed, positive selection associated 1)
- FAAP100 (FA core complex associated protein 100)
- TAF15 (TATA-box binding protein associated factor 15)
- LIME1 (Lck interacting transmembrane adaptor 1)
- ZC3H12A (zinc finger CCCH-type containing 12A)
- SEMA4D (semaphorin 4D)
- CYB5R2 (cytochrome b5 reductase 2)
- THRB (thyroid hormone receptor beta)
- RAB36 (RAB36, member RAS oncogene family)
- RAB3A (RAB3A, member RAS oncogene family)
- EFNA3 (ephrin A3)
- CYBRD1 (cytochrome b reductase 1)
- SMO (smoothened, frizzled class receptor)
- GNA13 (G protein subunit alpha 13)
- RNF146 (ring finger protein 146)
- FPGS (folylpolyglutamate synthase)
- CLUHP3 (CLUH pseudogene 3)
- DOK5 (docking protein 5)
- MYOZ3 (myozenin 3)
- DIO3 (iodothyronine deiodinase 3)
- SPATA2L (spermatogenesis associated 2 like)
- NPFFR1 (neuropeptide FF receptor 1)
- ZNF76 (zinc finger protein 76)
- RPL10L (ribosomal protein L10 like)
- CDKN1A (cyclin dependent kinase inhibitor 1A)
- NELL2 (neural EGFL like 2)
- ODF2 (outer dense fiber of sperm tails 2)
- CD82 (CD82 molecule)
- CCNO (cyclin O)
- ZBTB3 (zinc finger and BTB domain containing 3)
- PCDHA9 (protocadherin alpha 9)
- CHKB (choline kinase beta)
- DEXI (Dexi homolog)
- ANKRD2 (ankyrin repeat domain 2)
- EXD3 (exonuclease 3'-5' domain containing 3)
- PRKRIP1 (PRKR interacting protein 1)
- TAB1 (TGF-beta activated kinase 1 (MAP3K7) binding protein 1)
- MLC1 (modulator of VRAC current 1)
- PRSS22 (serine protease 22)
- NTSR1 (neurotensin receptor 1)
- TBC1D2 (TBC1 domain family member 2)
- ZNF32 (zinc finger protein 32)
- EXO5 (exonuclease 5)
- MAGEH1 (MAGE family member H1)
- ARMCX4 (armadillo repeat containing X-linked 4)
- SPTBN2 (spectrin beta, non-erythrocytic 2)
- NXPH4 (neurexophilin 4)
- SOBP (sine oculis binding protein homolog)
- ALPP (alkaline phosphatase, placental)
- EPN3 (epsin 3)
- C1orf21 (chromosome 1 open reading frame 21)
- ZC2HC1C (zinc finger C2HC-type containing 1C)
- IKZF5 (IKAROS family zinc finger 5)
- RNF121 (ring finger protein 121)
- SAYSD1 (SAYSVFN motif domain containing 1)
- OR7E156P (olfactory receptor family 7 subfamily E member 156 pseudogene)
- DSPP (dentin sialophosphoprotein)
- ERN2 (endoplasmic reticulum to nucleus signaling 2)
- BEND5 (BEN domain containing 5)
- CHRM3 (cholinergic receptor muscarinic 3)
- ASIC3 (acid sensing ion channel subunit 3)
- ROM1 (retinal outer segment membrane protein 1)
- HLA-DMA (major histocompatibility complex, class II, DM alpha)
- ELAVL3 (ELAV like RNA binding protein 3)
- RNF126P1 (ring finger protein 126 pseudogene 1)
- C1QTNF3 (C1q and TNF related 3)
